Histamine Huvecs Shnt Shh1R GSE147333 1
Homo sapiens, Enrichr library RNAseq Automatic GEO Signatures Human

Study: GSE147333
Set type: genes differentially expressed between conditions of a GEO RNA-seq study

Up-regulated or higher (250):
A2M, ABHD4, ACSL4, ACTB, ACTN4, ACTR3, ADAMTS1, ADARB1, ADGRF5, AJUBA, AKAP12, ALCAM, AMOTL2, ANKRD1, ANKRD11, ANO6, APLN, ARHGAP10, ARHGEF10, ARHGEF28, ARL2-SNX15, ATF3, ATP1B1, ATP8B1, BCL2L11,
BCL9L, BDNF, BMP2, BMP4, CALD1, CALR, CALU, CAP1, CAV1, CCL2, CCN1, CCN2, CCND1, CCND2, CD34, CD55, CD9, CDH2, CDK2AP2, CERK, CHRNA1, CITED2, CLASP2, CLIC4, CNKSR3,
CNN3, COBLL1, COL12A1, COL4A1, CRIM1, CSF1, CSF2RB, CTD-2545G14.7, CTNNB1, CTSB, CXCL8, CYTL1, DDI2, DDIT4L, DGKD, DIAPH2, DLC1, DPYSL3, DSE, EDIL3, EDN1, EHD3, EHD4, EIF3CL, ELL2,
ESM1, ETS1, EXT1, FAM91A1, FBXO32, FERMT2, FILIP1L, FKBP1A, FLT1, FMNL3, FSTL3, GADD45B, GALNT10, GBE1, GGH, GPR176, GPX8, GULP1, HBEGF, HDAC5, HDAC9, HECW2, HHIP, HSD17B2, HSP90B1,
ICAM1, IL4I1, IL4R, INHBA, INPP5A, IPMK, ITGA11, ITGA4, ITGA6, ITGAV, JAK1, KANK1, KIF13A, KITLG, LBH, LMNA, LOX, LRRC8B, MAF, MAFK, MALL, MAP2, MARCHF4, MBNL1, MCAM,
MEF2D, MERTK, MGLL, MGP, MMP10, MMP14, MPP4, MRC2, MT1E, MT2A, MTMR10, MTSS1, MYH9, MYO10, MYO1D, MYO1E, MYO6, NAV2, NAV3, NEDD4L, NEDD9, NFKBIZ, NID2, NMT2, NOG,
NOL6, NRCAM, NT5E, OGFRL1, P3H2, PALD1, PCDH17, PDE7B, PDGFA, PDGFB, PDLIM5, PELI1, PHACTR2, PHLDB1, PICALM, PITPNM1, PLA2G4A, PLA2G4C, PLAT, PLAU, PLAUR, PLEKHA1, PLEKHO1, PLOD2, PLXNA2,
PNP, PODXL, PTGS2, PTPN11, PVR, RANGAP1, RAPGEF1, RASD1, RCAN1, RCN3, RELN, RFLNB, RGCC, RGS3, RHOBTB3, RNF115, RNF122, ROBO4, RRBP1, RUSC2, SAMD4A, SDC4, SELE, SEMA3D, SEMA6D,
SERPINE1, SGK1, SH3BP4, SIPA1L3, SIX4, SLC12A2, SLC20A2, SLC35F5, SLC7A1, SLC7A2, SORBS2, SPRY4, SPTBN5, SSH1, SSR3, ST3GAL6, STING1, STK38L, SULF2, SYNM, TAGLN2, TENM3, TEP1, TFPI2, TGFB2,
THBS1, TINAGL1, TM4SF18, TM9SF2, TMEM47, TMEM63B, TNFRSF12A, TNFSF4, TNS3, TRAK1, TRIO, TUBB6, TXNRD1, UACA, UBE2J1, UCK2, UGCG, UTP25, VCL, VMP1, VOPP1, VPS37B, WLS, ZC3H7B, ZNF618

Down-regulated or lower (250):
STMN1, SEMA6C, RHOJ, CHST15, TNFSF10, LHX6, EIF4B, RGS4, EVA1C, GADD45A, DGLUCY, TNFRSF1B, NRP1, PSIP1, F11R, HMOX1, KLF2, ZNF521, DAPK1, ATF7IP, LIMCH1, RBMX, STEAP1, PDE3A, MID1,
SDCBP, RASSF2, MARCKSL1, TSHZ1, EPHA4, SEMA4C, FABP5, SUFU, CEP126, RUSC1, FLRT2, PPP1R3B, MMP16, TSPAN5, ST3GAL5, FTH1, JADE1, CARD8, HIC1, NHSL2, PLXNA4, XXYLT1, ADAMTS9, CTDSPL, EXTL2,
ATP2B4, CLDN5, GIMAP6, NFAT5, EPB41L5, FBN2, SEMA3G, MKNK2, THSD7A, PLSCR4, PEG10, PTMS, ALDH1A1, PRICKLE2, KDR, SLC7A11, GSE1, BCAR3, EHMT2, PTX3, KIT, MFNG, RNF144B, PECAM1, CLU,
TP53I11, NUDT4, KRT18, NPIPA5, CLEC14A, COLEC12, BTG2, DNAH8, NRP2, GDPD5, TFPI, RP11-134F2.8, NDRG4, FZD8, JUN, ESYT1, WNT9A, ASH2L, INPP5F, PROCR, TGM2, BMX, RUNX1T1, NFIB, VIM,
CYB5B, SCARA3, NR2F2, FHL2, IFI16, PCM1, NOTCH1, REPIN1, CGNL1, PRXL2A, SSBP3, CNTNAP3B, INKA2, NAMPT, SLC40A1, RNF149, LRIG1, ZCCHC24, NECTIN1, HYAL2, LDB2, FGD5, ZFPM2, SDC1, PLK2,
SAT1, RNF144A, CTSC, ZSCAN31, RASSF3, IER3, PRUNE2, ACSM3, GCNT1, EPHB4, RALB, NFIA, NREP, FRY, FAM78A, GPRC5A, SHROOM2, FAM174B, S1PR1, CADM3, CLDN11, ADAMTS18, SESN3, LHFPL2, ZBED3,
MMRN2, AP2A2, RNASE1, GABBR2, TMCC3, GIMAP1, ABCC4, GATA3, EPHX1, MTUS1, RAC2, DNAJB4, HSPA8, CDC42EP3, PALM, MS4A6A, PIK3R3, CAVIN2, IL33R, SHE, GIMAP7, TSPAN18, FAM124B, PGF, MRPL22,
TGFBR3, ARL4A, ADGRG6, FILIP1, NPM1, GJA4, TACC1, ZFP36L1, EPHB2, NOS3, SYNE2, ABLIM1, CCDC85B, PLPP3, TLL1, FAM241A, APOLD1, TMEM123, TRIM8, ERN1, GLO1, PLD1, LDHB, DAB2, AL513122.2,
HTR1B, MMRN1, PTGR1, PIK3C2B, NHSL3, ABCA1, NRARP, ST6GAL1, SOX18, NR1D1, PRPSAP1, ICAM2, PHLDA1, MYH10, MTCL1, DIPK1B, AGFG2, HES1, IGFBP4, SAMD5, LIPG, MPZL2, PLIN2, CROT, GIMAP8,
FTL, TXNIP, TNFSF15, GIMAP4, FAT4, PRR29, CCDC88C, SNCA, CLIP3, PIEZO2, ITPR2, MYZAP, ARHGAP28, UTRN, SEPTIN9, SVIL, SLC16A1, LRP5, PIR, SETBP1, TKT, MGAT5, LTA4H, KCTD12, SH2B3
